Organism: Homo sapiens
Source: Harmonizome dataset CMAP Signatures of Differentially Expressed Genes for Small Molecules
Set type: small molecule perturbation
Association: gene-small molecule associations by differential expression of gene following small molecule perturbation
Measurement: gene expression by microarray

Increased expression (99):
GRK6, CYB561, UBL3, MYL9, PPT2, PPP4R3A, ZBED4, MICALL1, HNRNPUL1, RPS2, SLC16A7, IKBKB, MADD, EFNA1, MKLN1, ZNF710, TAF12, NOTCH2, SRSF1, EDN1, GFOD2, FASTKD4, PLAA, GANAB, PKP4,
TNRC6B, HEY1, NAAA, SAMHD1, RNGTT, SAT1, CDK5RAP2, KAT7, PIP4K2B, MACROH2A2, RUSC2, XPC, DCBLD2, MBNL2, LITAF, SOX4, SURF2, SNX1, PLK2, VPS13D, RNPS1, PHKG2, WDR45, SRBD1, TMED2,
IFIT5, CEP57, NUP93, PRP4K, AP2B1, UPF3A, PLEKHO2, HMGB3P1, JAG1, MT1HL1, GRAMD2B, ACLY, SMARCA1, LIG1, RPL11, LY6E, APLP1, HIRIP3, TFPI, FNBP1, NFKBIL1, BRAP, POLD4, WWC2, DGUOK,
GIT2, EHMT2, KIFAP3, WASL, ARHGAP19, SPTLC2, RHOD, TNFRSF10B, PTPN18, RHOC, PKP2, SRC, SBNO2, N4BP1, LSM1, PIKFYVE, CHST3, CD58, ALDH7A1, TMEM97, TACC1, TSKU, PPAT, P2RY2

Decreased expression (99):
- GPRC5D (G protein-coupled receptor class C group 5 member D)
- CDKN1A (cyclin dependent kinase inhibitor 1A)
- KIAA0894
- ZBTB24 (zinc finger and BTB domain containing 24)
- USP21 (ubiquitin specific peptidase 21)
- CFAP74 (cilia and flagella associated protein 74)
- LONRF3 (LON peptidase N-terminal domain and ring finger 3)
- RNF167 (ring finger protein 167)
- ATP8B1 (ATPase phospholipid transporting 8B1)
- IL24 (interleukin 24)
- METTL8 (methyltransferase 8, tRNA N3-cytidine)
- BLM (BLM RecQ like helicase)
- LLGL2 (LLGL scribble cell polarity complex component 2)
- MUC3A (mucin 3A, cell surface associated)
- MAPK3 (mitogen-activated protein kinase 3)
- PTPRE (protein tyrosine phosphatase receptor type E)
- C8ORF60
- MINDY3 (MINDY lysine 48 deubiquitinase 3)
- TESK1 (testis associated actin remodelling kinase 1)
- FCHO1 (FCH and mu domain containing endocytic adaptor 1)
- WARS2 (tryptophanyl tRNA synthetase 2, mitochondrial)
- SLC9A1 (solute carrier family 9 member A1)
- TAOK1 (TAO kinase 1)
- CATSPERZ (catsper channel auxiliary subunit zeta)
- TRPS1 (transcriptional repressor GATA binding 1)
- FBXW12 (F-box and WD repeat domain containing 12)
- PARG (poly(ADP-ribose) glycohydrolase)
- NFS1 (NFS1 cysteine desulfurase)
- IFT88 (intraflagellar transport 88)
- FAM174C (family with sequence similarity 174 member C)
- RAB20 (RAB20, member RAS oncogene family)
- ACVR2B (activin A receptor type 2B)
- TRIM5 (tripartite motif containing 5)
- MYNN (myoneurin)
- KPTN (kaptin, actin binding protein)
- RPL23AP32 (ribosomal protein L23a pseudogene 32)
- FANCC (FA complementation group C)
- KLHL26 (kelch like family member 26)
- WWP2 (WW domain containing E3 ubiquitin protein ligase 2)
- MMP9 (matrix metallopeptidase 9)
- GALR3 (galanin receptor 3)
- CPOX (coproporphyrinogen oxidase)
- MAGEF1 (MAGE family member F1)
- DRD5 (dopamine receptor D5)
- DCLRE1B (DNA cross-link repair 1B)
- HYI (hydroxypyruvate isomerase (putative))
- CEP170B (centrosomal protein 170B)
- FAM114A2 (family with sequence similarity 114 member A2)
- PRRG4 (proline rich and Gla domain 4)
- URGCP (upregulator of cell proliferation)
- FEM1C (fem-1 homolog C)
- SLC2A9 (solute carrier family 2 member 9)
- PTPRM (protein tyrosine phosphatase receptor type M)
- CCNP (cyclin P)
- CISH (cytokine inducible SH2 containing protein)
- ZNF652 (zinc finger protein 652)
- CCDC9 (coiled-coil domain containing 9)
- RPP14 (ribonuclease P/MRP subunit p14)
- INF2 (inverted formin 2)
- GINS4 (GINS complex subunit 4)
- MAGEA3 (MAGE family member A3)
- GNB1L (G protein subunit beta 1 like)
- ZNF544 (zinc finger protein 544)
- ZNF8 (zinc finger protein 8)
- PAK3 (p21 (RAC1) activated kinase 3)
- SYNE2 (spectrin repeat containing nuclear envelope protein 2)
- CASZ1 (castor zinc finger 1)
- MELK (maternal embryonic leucine zipper kinase)
- FAM53B (family with sequence similarity 53 member B)
- RIC8B (RIC8 guanine nucleotide exchange factor B)
- CPA2 (carboxypeptidase A2)
- RAB36 (RAB36, member RAS oncogene family)
- ZFYVE16 (zinc finger FYVE-type containing 16)
- VASP (vasodilator stimulated phosphoprotein)
- BTNL3 (butyrophilin like 3)
- HSPBP1 (HSPA (Hsp70) binding protein 1)
- PXMP4 (peroxisomal membrane protein 4)
- CLCF1 (cardiotrophin like cytokine factor 1)
- GTF2H3 (general transcription factor IIH subunit 3)
- SLC29A3 (solute carrier family 29 member 3)
- NAA16 (N-alpha-acetyltransferase 16, NatA auxiliary subunit)
- SELP (selectin P)
- H2BC10 (H2B clustered histone 10)
- SERTAD3 (SERTA domain containing 3)
- ZCCHC10 (zinc finger CCHC-type containing 10)
- CALCOCO1 (calcium binding and coiled-coil domain 1)
- SP140L (SP140 like nuclear body protein)
- ZNF623 (zinc finger protein 623)
- TRIM16 (tripartite motif containing 16)
- ZNF160 (zinc finger protein 160)
- IFT56 (intraflagellar transport 56)
- KIAA0753 (KIAA0753)
- ACAP2 (ArfGAP with coiled-coil, ankyrin repeat and PH domains 2)
- CCDC47 (coiled-coil domain containing 47)
- PTBP2 (polypyrimidine tract binding protein 2)
- BCL2L13 (BCL2 like 13)
- PADI1 (peptidyl arginine deiminase 1)
- ALS2CL (ALS2 C-terminal like)
- ZNF721 (zinc finger protein 721)

Gene list: guanabenz-1961
